Organism: Homo sapiens
Source: Enrichr library LINCS L1000 Chem Pert Consensus Sigs
Set type: genes differentially expressed after treatment with a drug or compound
Resource: https://maayanlab.cloud/sigcom-lincs/#/Download

Up-regulated or higher (248):
LEPR, SLC75A1, PALMD, ERLIN1, PKIA, HEY1, MPPED2, ZMYM2, ABLIM1, PSCA, KCNN2, GAP43, SCG5, GPX3, PUF60, TCF7L1, SLN, RGCC, B4GALT6, TNNC2, OGA, NPIPB3, ZNF706, MATN2, TSPAN7,
TMX4, CHGB, PRTN3, AKAP11, THSD7A, CRCT1, CNOT4, EYA2, UCHL1, ASS1, SLC38A10, EFCAB14, RIDA, TNNI1, ZFP36L2, SCRG1, FGF1, FAM117A, ACTA1, DSCC1, BGN, SORL1, CYTL1, PLVAP, ARHGEF6,
MAL, TAC1, NOTCH2NLA, BOP1, RHOBTB3, STAR, NT5C2, MYCN, AKR1C2, RPS4Y1, TFF3, PCSK1, BHLHE41, MYH2, PDE4DIP, TNNC1, AKR1B10, RNF128, GOLGA8H, MRPS16, AKR1C3, PRUNE2, CSRP2, STAB1, PCOLCE2,
RNF139, PNN, PRPF8, HSP90AA1, ANGPT2, ZFHX4, KLK10, SRSF5, VWF, CSF3R, AGPAT5, TPM3, ZBTB5, HELLS, NFIB, CDK5RAP3, IGFBP5, SLC2A10, PTN, SLC39A4, CYC1, TNS3, WASHC5, GSTA1, EIF1AY,
ATP1A2, RNF44, FNDC3B, DKC1, FOSL2, ZNF331, FABP4, GPC5, GIMAP6, A2M, NBPF10, MAST4, DDX3Y, PLCB1, PTDSS1, MYB, IDH2, DFFA, EIF3H, CYP24A1, SLC47A1, VTCN1, ESRRG, ARL6IP1, LY6D,
MYOT, PROM1, CA3, SYNM, ABHD2, PDZD2, ITGB4, DSP, SCG3, AKR1C1, KLHL41, GNAS, PABPC3, CNPY3, VPS72, TRPS1, UBQLN2, SH3YL1, HOMER3, ST3GAL6, RPL10, CXCL5, FHL1, USP6NL, FAM111A,
GPX2, LRIG1, PCK1, PDZRN3, EEF1D, ACTA2, ALPK3, NOTCH3, COQ8A, KDM5D, S100A8, GALNT2, RHOBTB1, TTN, NRCAM, SORBS2, FRY, TACSTD2, PLPP3, TBC1D31, PSPC1, GRWD1, CDC20, ANKRD46, SQLE,
UCP2, KRT14, MYBPC1, PFN2, GTF3A, NFKB2, AUTS2, PLXND1, LRP8, ERG, AURKB, DLD, ZNF22, ACAT2, ABCB1, DOCK4, PAN2, CRABP2, IL1R2, GATM, HEBP2, GLA, RGS5, DEPP1, AKT1,
STUB1, MGP, PODXL, ZC3H13, ATAD2, CD93, IMPDH2, CD200, OXR1, CREB3L2, KCNK3, RAD21, SPRR3, CKM, TENT4A, PITRM1, CALR, CTSA, ARHGAP32, LAMB1, AKAP1, ZKSCAN1, CUEDC1, DIO1, LPAR6,
TRIM29, NDRG1, MYL1, ZNF512B, RHCG, HMGB1, PPIF, CTNNA2, FXYD5, TPM2, EML1, CDH5, ASPH, FGF9, INSM1, NMB, PLCE1, ATP5F1B, MYL2, PBX3, PTPRZ1, FANCL, CAV2

Down-regulated or lower (244):
ABCC4, ACBD3, ACVR1B, ADAMDEC1, AIM2, ALOX15B, ANXA3, ANXA4, AP2A2, APOBEC3G, ARG1, ATF3, ATP1A1, AXL, BANK1, BASP1, BIRC3, BLVRB, C4BPA, CAMK2N1, CAMP, CAPG, CCDC47, CCL4, CCL5,
CCN5, CCNB1IP1, CCR5, CD177, CD2, CD48, CD52, CD55, CD79B, CD8A, CD9, CDC42, CDH11, CDS1, CGA, CHEK2, CLC, CLCN3, CLEC2B, CNIH1, CNN2, COL4A5, COL6A3, COPS4, CPVL,
CRYM, CXCL13, CXCL9, CYBRD1, CYFIP2, CYTIP, DAXX, DCBLD2, DCN, DEFA4, DEGS1, DFFB, DIPK1A, DMBT1, DNAJA3, DNAJC12, DRAM1, E2F2, EGR2, EGR3, EIF2S3, EIF5A, ELL2, EMP3, ETF1,
ETS2, ETV1, FBXO21, FCN1, FOLR1, FOSB, FSD1, FUCA1, FUT8, GAS1, GBP1, GDE1, GDF15, GGT1, GGTLC1, GMFB, GMPR, GNG10, GNG11, GOLT1B, GPC3, GPR171, GPR18, GSPT2, GSTT1,
GTPBP8, GULP1, GZMA, GZMB, GZMK, HLA-DMB, HLA-DOB, HLA-DQA1, HLA-DQB1, HNRNPL, HSD11B2, IDO1, IFI16, IFI30, IFITM1, IFITM2, IFITM3, IFT57, IGF2BP3, IL16, IL2RB, IL32, IL6, IL6ST, IL7R,
ILK, INSIG1, IRF8, ISG15, ISG20, ITGAE, ITGBL1, KAZN, KIAA0513, KLF10, KLF4, KLRB1, KLRK1, KRT10, KRT18, LMO4, LRIF1, LST1, LTB, LXN, LY96, MCUB, MEX3D, MICAL2, MKNK2,
MMP8, MS4A1, NFKBIB, NINJ2, NR3C1, NR4A1, NRGN, NT5E, NVL, OLFM4, OSBPL10, P2RX5, PAGE4, PCNP, PCSK6, PDCD10, PDE4A, PDGFC, PDZK1IP1, PEF1, PERP, PGLYRP1, PHLDA1, PHLDA2, PIP5K1A,
PLAT, PLBD1, PNMA2, PON2, POU2AF1, PRB3, PRKAR2B, PRKCB, PRKCI, PRKCZ, PSAT1, PSMA6, PSMD13, PTGDS, PTGES, PTGIS, PTP4A1, R3HDM4, RAB9A, RAD23B, RAD51C, RASGRP1, RASSF2, RELB, RGS1,
RPIA, SELENBP1, SFTPC, SFTPD, SGK1, SIDT2, SKAP2, SLC16A1, SLC1A1, SLC22A4, SLC22A5, SLC30A1, SLC39A8, SLC43A3, SLC44A4, SOAT1, STEAP1, STK39, TAP1, TBC1D9, TCL1A, TCL1B, TFPI, TFPI2, THBS1,
TIGAR, TMC5, TMEM158, TMEM243, TMEM41B, TMEM45A, TMPRSS2, TNC, TNFAIP6, TOX3, TRAPPC3, TSPAN1, TSPAN4, TSPAN8, UBE2E1, UROD, WASHC4, WEE1, ZFP36L1

Set: Meglumine
